# BRD-K31330911

Organism: Homo sapiens
Source: Harmonizome dataset LINCS L1000 CMAP Chemical Perturbation Consensus Signatures
Set type: small molecule perturbation
Association: gene-small molecule associations by differential expression of gene following small molecule perturbation
Measurement: gene expression by L1000 assay

Increased expression (226):
RHOBTB3 STARD7 GALNT10 MBD1 ETNK2 CEMIP2 KLHDC2 AREL1 TIMP2 HMBOX1 SAR1A HDAC6 PNPLA4 CDC25B PIP4K2A ITGAV MAP4K1 TENT4A SLC46A3 ACSS3 FAM110B APOB ARHGEF5 TATDN2 IQSEC1
MECP2 STXBP1 ZEB1 APOC3 MBTPS1 HBB EMP2 GHR CYP3A4 PROS1 WWC3 EIF4G2 NUP62 FERMT2 VPS72 STS HECTD3 TRPV1 TWIST1 ACTA2 QKI ABCD3 PRRC2B FBLN5 TMEM8B
HTRA1 SULT2A1 FANCA VPS13B RCAN2 PARP1 ADAM12 KIFBP ABCA8 CDO1 USP7 ATMIN LOC730101 RNF4 FBXW2 ADH1B MAP2K6 ITIH2 NUAK1 ENDOD1 SETX HCCS PTPN4 PTPN6 BCL2
TRAPPC10 CLOCK PCYOX1 BMI1 FAM13B ABCB4 TSC1 VOPP1 GOLM1 HOXA5 DDR2 CCDC93 DPYSL2 ITPKB QPRT TRAK1 IRX5 PANK3 MPZL1 LUM CHST3 HPD SERPINH1 INPP4A FRYL
PPP4R1 UBQLN2 APOH SLCO2B1 RPS6KA2 RALGAPA1 SORBS1 HMGCS2 FAM168B RNF44 HNRNPA2B1 BLTP1 MCUR1 AGGF1 ADAR TDO2 UNC13B ETFB APPBP2 TBC1D5 NEDD4L LEPROTL1 PPFIA1 ABCC6 TPST2
KLHL3 REPS2 F3 NAV2 COL6A1 ZNF318 SLC38A4 DAB2 FTO TYRP1 AHSG HSPA8 SUSD6 NACC2 CEP55 TSPAN3 MPRIP FOXN3 AVIL EPB41L2 ITSN1 PCSK7 MTMR2 MAF GRK6
NMRK1 TUBB2B PIGZ CADM3 NR2C1 GAD1 CD2BP2 SAP30L SRGAP3 SIK2 SULT1A2 FBP1 TMT1A CPB2 APMAP PIP4K2B DNASE1 PGM3 MTTP CBR3 HAMP SLC16A2 TAGLN PER3 MTUS1
SYBU C6orf62 TMEM74B VASH1 ZNF587 CLEC3B TTLL1 TBC1D16 GDI1 CERT1 IFI27 NEK1 TMEM131 LEPR ZNF324 FABP4 MFAP4 HNRNPA3 KATNIP AMBP SF3B3 ITGB2 TSN SMARCA2 FMR1
ZNF862 SMPD1 MBNL2 HP KCTD12 THAP12 AQP1 EFHD1 PAM PTPRA MED13L SERPINC1 ALDH6A1 STAU2 MAPK7 RALBP1 MARCHF6 NEUROD1 PLEKHB2 SOWAHC MAP1B TTC31 FBXW11 EXOC2 RSAD1
STX6

Decreased expression (259):
LSM7, AGTR2, OR7C1, LOC100130331, ESR2, SIRAL2, SIGLEC15, INTS13, POM121L2, LDB3, LMAN1L, RNF185, SSX7, KCNK5, OPRK1, TJAP1, CPLX2, MMP14, MYC, NOP10, ID4, SERPINB2, KCNA4, GABPA, TTC4,
NPM3, PPP1R17, MEFV, ACVR2B-AS1, SERPINI2, GALE, AOC4P, TRPV5, IFNA10, SCAND2P, HTR1E, JUN, LUZP2, KCNN2, CGREF1, SLC66A1, TRPV6, FNTA, DUSP1, LINC00472, ADGRV1, NELFA, PGAP4, TRIM48, UBA52,
POLE3, GTPBP10, PTGS2, NFKB2, ELOVL1, RPAIN, ANGPTL4, EML3, QTRT1, ZNF493, OR12D2, TMEM156, MPO, STMN1, GPATCH3, RTEL1, IFNB1, NFKBIE, ITGB1BP2, SFI1, POLR2F, PFDN2, CDC16, RAD52, MYOD1,
MYL5, OSM, TLR8, PLAU, CD200, PRND, H2BC12, SEC61B, DRAP1, PGGT1B, CAPN6, PLAUR, ASB7, PRR34, ZNF426, CA3, SNRPA1, OR1A1, THAP3, DCTD, CDC40, HYDIN, NT5C2, DFFB, EIF3J,
GPR37, UQCR11, FAM174C, GPN2, TIMM13, BRME1, TMED1, TEX10, VIPR2, SMIM2, WNT8B, PPIE, RPL11, MIS18BP1, PDX1, PPP1R15A, CDY1, KPNA5, FAM216A, TTC22, TRIT1, MAP6D1, PTCD1, STRN, FOXE3,
INPP1, LINS1, P2RX1, IL1B, POU4F2, ADM, PGD, AGPAT4, SPIN2A, PPAN, AVP, RPL36, RPL13, STEAP1B, PPCDC, KCNJ15, ZKSCAN7, EYA4, OR7E24, DNPH1, CDC34, CLDN7, COPS2, SLC25A37, ZFAND3,
MILR1, ALG12, PDAP1, AGK, OR2B2, LRIG2, MTHFS, RASAL1, APRT, USP15, CHRNB3, PLA2G7, NOTCH4, PANK4, NUDT11, GNL3, CYLC1, HRK, COPS6, MOBP, SLC7A11, MDM2, NADK, ANKRD6, MRTO4,
LILRA3, OGFOD3, SEMA4A, NKX2-5, AVPR1B, ZNF804A, IGFBP3, WDR73, OSGIN1, NLRP3, R3HCC1L, CTRB2, CDC6, GPR162, CFAP69, MAGEB3, PIWIL1, PRMT3, REG1A, INTS11, MAGEC2, EFCAB6, PCCB, CXCL5, STYXL1,
PTGS1, MFSD1, BBOX1, SEMA6C, SLC11A2, POLR2E, PNLIPRP1, CLDN15, U2SURP, CHRNA2, RRAGA, UBXN6, TRIM17, ZNF593, ELOB, FKBP2, NOC2L, HES1, CD101, VEGFA, CXCL3, ARHGDIG, METTL1, GNRHR, PROM1,
MYOG, FIS1, TACR2, RPRM, IDO1, KRT83, ZNF93, OR2B6, DLK2, RAB30, SAP30BP, TMPRSS4, UCP1, AGPAT3, CFAP70, NT5C, CT62, EREG, COL4A6, STIMATE, VTI1B, SRCAP, CRYGD, PELO, SH2D3A,
SPOP, FCAR, RBM28, MYO5C, RRP12, CCT8L2, SAXO6, COPE, LRRC42
